# CPC007 A375 24H-ncgc00188740-01-10.0

Organism: Homo sapiens
Source: Enrichr library LINCS L1000 Chem Pert
Set type: genes differentially expressed after treatment with a drug or compound
Resource: https://clue.io/

Up-regulated or higher (146):
- ARHGEF3 (Rho guanine nucleotide exchange factor 3)
- GABRB3 (gamma-aminobutyric acid type A receptor subunit beta3)
- HSPH1 (heat shock protein family H (Hsp110) member 1)
- HSD17B11 (hydroxysteroid 17-beta dehydrogenase 11)
- MELK (maternal embryonic leucine zipper kinase)
- CTBP2 (C-terminal binding protein 2)
- HTR2C (5-hydroxytryptamine receptor 2C)
- PRDM10 (PR/SET domain 10)
- CCDC30 (coiled-coil domain containing 30)
- GABRA3 (gamma-aminobutyric acid type A receptor subunit alpha3)
- RFC5 (replication factor C subunit 5)
- CASP6 (caspase 6)
- SMNDC1 (survival motor neuron domain containing 1)
- DHX9 (DExH-box helicase 9)
- HAVCR1 (hepatitis A virus cellular receptor 1)
- EPOR (erythropoietin receptor)
- NCAPD2 (non-SMC condensin I complex subunit D2)
- TAX1BP1 (Tax1 binding protein 1)
- FBXO9 (F-box protein 9)
- IGHM (immunoglobulin heavy constant mu)
- HUS1 (HUS1 checkpoint clamp component)
- HTR3A (5-hydroxytryptamine receptor 3A)
- CAPN10 (calpain 10)
- HNRNPR (heterogeneous nuclear ribonucleoprotein R)
- DTX2 (deltex E3 ubiquitin ligase 2)
- ALDH3A2 (aldehyde dehydrogenase 3 family member A2)
- ADCY2 (adenylate cyclase 2)
- PHKB (phosphorylase kinase regulatory subunit beta)
- AMACR (alpha-methylacyl-CoA racemase)
- CALU (calumenin)
- YIPF1 (Yip1 domain family member 1)
- UFM1 (ubiquitin fold modifier 1)
- JPT2 (Jupiter microtubule associated homolog 2)
- HNRNPAB (heterogeneous nuclear ribonucleoprotein A/B)
- NPTX1 (neuronal pentraxin 1)
- TACC2 (transforming acidic coiled-coil containing protein 2)
- FAM13B (family with sequence similarity 13 member B)
- AKR1B1 (aldo-keto reductase family 1 member B)
- LOC100287387 (uncharacterized LOC100287387)
- ADAMTS7 (ADAM metallopeptidase with thrombospondin type 1 motif 7)
- DMWD (DM1 locus, WD repeat containing)
- LAP3 (leucine aminopeptidase 3)
- GLP2R (glucagon like peptide 2 receptor)
- OGFRL1 (opioid growth factor receptor like 1)
- ASRGL1 (asparaginase and isoaspartyl peptidase 1)
- HLF (HLF transcription factor, PAR bZIP family member)
- DTL (denticleless E3 ubiquitin protein ligase adapter)
- PTPN21 (protein tyrosine phosphatase non-receptor type 21)
- CNMD (chondromodulin)
- FOXD2 (forkhead box D2)
- FZD1 (frizzled class receptor 1)
- FOXC2 (forkhead box C2)
- PTK2B (protein tyrosine kinase 2 beta)
- ITGB6 (integrin subunit beta 6)
- P4HA2 (prolyl 4-hydroxylase subunit alpha 2)
- ADAM28 (ADAM metallopeptidase domain 28)
- ELF5 (E74 like ETS transcription factor 5)
- PLCE1 (phospholipase C epsilon 1)
- B9D2 (B9 domain containing 2)
- EXD3 (exonuclease 3'-5' domain containing 3)
- RECK (reversion inducing cysteine rich protein with kazal motifs)
- GPATCH1 (G-patch domain containing 1)
- TRAPPC3 (trafficking protein particle complex subunit 3)
- EDA (ectodysplasin A)
- DAPK1 (death associated protein kinase 1)
- ABR (ABR activator of RhoGEF and GTPase)
- APMAP (adipocyte plasma membrane associated protein)
- ITGB3 (integrin subunit beta 3)
- TBC1D1 (TBC1 domain family member 1)
- APEH (acylaminoacyl-peptide hydrolase)
- CALM3 (calmodulin 3)
- SMYD3 (SET and MYND domain containing 3)
- CCDC59 (coiled-coil domain containing 59)
- THAP11 (THAP domain containing 11)
- HEMK1 (HemK methyltransferase 1, mitochondrial release factors N(5)-glutamine)
- TRPM3 (transient receptor potential cation channel subfamily M member 3)
- EIF1AX (eukaryotic translation initiation factor 1A X-linked)
- C2CD5 (C2 calcium dependent domain containing 5)
- IGFBP1 (insulin like growth factor binding protein 1)
- PRCP (prolylcarboxypeptidase)
- NR0B2 (nuclear receptor subfamily 0 group B member 2)
- ATP7A (ATPase copper transporting alpha)
- GREM2 (gremlin 2, DAN family BMP antagonist)
- TANC2 (tetratricopeptide repeat, ankyrin repeat and coiled-coil containing 2)
- C5 (complement C5)
- CCL25 (C-C motif chemokine ligand 25)
- ALDH3A1 (aldehyde dehydrogenase 3 family member A1)
- ODR4 (odr-4 GPCR localization factor homolog)
- BTNL2 (butyrophilin like 2)
- GDI2 (GDP dissociation inhibitor 2)
- MACROH2A1 (macroH2A.1 histone)
- MFNG (MFNG O-fucosylpeptide 3-beta-N-acetylglucosaminyltransferase)
- ERG (ETS transcription factor ERG)
- ATP5PF (ATP synthase peripheral stalk subunit F6)
- DTX3 (deltex E3 ubiquitin ligase 3)
- NPTN (neuroplastin)
- GJB3 (gap junction protein beta 3)
- HTRA1 (HtrA serine peptidase 1)
- CAP2 (cyclase associated actin cytoskeleton regulatory protein 2)
- ARHGAP28 (Rho GTPase activating protein 28)
- DTNA (dystrobrevin alpha)
- HSPA1L (heat shock protein family A (Hsp70) member 1 like)
- ABI2 (abl interactor 2)
- SLC27A3 (solute carrier family 27 member 3)
- MNAT1 (MNAT1 component of CDK activating kinase)
- KRIT1 (KRIT1 ankyrin repeat containing)
- DDX31 (DEAD-box helicase 31)
- AAMDC (adipogenesis associated Mth938 domain containing)
- CPD (carboxypeptidase D)
- NRG1 (neuregulin 1)
- ALDH7A1 (aldehyde dehydrogenase 7 family member A1)
- ATXN2L (ataxin 2 like)
- PRDM16 (PR/SET domain 16)
- CCDC91 (coiled-coil domain containing 91)
- MTERF3 (mitochondrial transcription termination factor 3)
- CDC14A (cell division cycle 14A)
- CDH3 (cadherin 3)
- IGLV6-57 (immunoglobulin lambda variable 6-57)
- PAX4 (paired box 4)
- CHRNA9 (cholinergic receptor nicotinic alpha 9 subunit)
- PGGT1B (protein geranylgeranyltransferase type I subunit beta)
- APOE (apolipoprotein E)
- ITPR1 (inositol 1,4,5-trisphosphate receptor type 1)
- CYSLTR2 (cysteinyl leukotriene receptor 2)
- CEP76 (centrosomal protein 76)
- NR0B1 (nuclear receptor subfamily 0 group B member 1)
- KCNMA1 (potassium calcium-activated channel subfamily M alpha 1)
- ATP6V1F (ATPase H+ transporting V1 subunit F)
- NPHP4 (nephrocystin 4)
- CEP72 (centrosomal protein 72)
- C11orf71 (chromosome 11 open reading frame 71)
- ITGB5 (integrin subunit beta 5)
- DBH (dopamine beta-hydroxylase)
- DNAJC9 (DnaJ heat shock protein family (Hsp40) member C9)
- ID2 (inhibitor of DNA binding 2)
- UBQLN2 (ubiquilin 2)
- ZNF329 (zinc finger protein 329)
- URI1 (URI1 prefoldin like chaperone)
- ZNF821 (zinc finger protein 821)
- TCERG1 (transcription elongation regulator 1)
- ADAM11 (ADAM metallopeptidase domain 11)
- CHMP4A (charged multivesicular body protein 4A)
- ASAP2 (ArfGAP with SH3 domain, ankyrin repeat and PH domain 2)
- PPFIBP1 (PPFIB scaffold protein 1)
- DMP1 (dentin matrix acidic phosphoprotein 1)
- SMC1A (structural maintenance of chromosomes 1A)

Down-regulated or lower (86):
- BRCA2 (BRCA2 DNA repair associated)
- STAT5B (signal transducer and activator of transcription 5B)
- FGF18 (fibroblast growth factor 18)
- FBXO38 (F-box protein 38)
- TFDP1 (transcription factor Dp-1)
- DAXX (death domain associated protein)
- SPR (sepiapterin reductase)
- ABCE1 (ATP binding cassette subfamily E member 1)
- COL5A1 (collagen type V alpha 1 chain)
- CNTLN (centlein)
- MAN2B1 (mannosidase alpha class 2B member 1)
- PPWD1 (peptidylprolyl isomerase domain and WD repeat containing 1)
- GCAT (glycine C-acetyltransferase)
- GRN (granulin precursor)
- PDLIM2 (PDZ and LIM domain 2)
- ERLIN1 (ER lipid raft associated 1)
- ACTR5 (actin related protein 5)
- HTRA2 (HtrA serine peptidase 2)
- EPHA4 (EPH receptor A4)
- ASGR2 (asialoglycoprotein receptor 2)
- GPATCH3 (G-patch domain containing 3)
- TIMM17B (translocase of inner mitochondrial membrane 17B)
- ASB1 (ankyrin repeat and SOCS box containing 1)
- ADCY2 (adenylate cyclase 2)
- CAND1 (cullin associated and neddylation dissociated 1)
- ABCD1 (ATP binding cassette subfamily D member 1)
- ETHE1 (ETHE1 persulfide dioxygenase)
- ANO1 (anoctamin 1)
- CTSE (cathepsin E)
- COL10A1 (collagen type X alpha 1 chain)
- ESRRA (estrogen related receptor alpha)
- CEP135 (centrosomal protein 135)
- APAF1 (apoptotic peptidase activating factor 1)
- CYP4F11 (cytochrome P450 family 4 subfamily F member 11)
- TIMCC (TIM double twin CX3C motif chaperone)
- IDH1 (isocitrate dehydrogenase (NADP(+)) 1)
- WASF3 (WASP family member 3)
- PRUNE1 (prune exopolyphosphatase 1)
- GRK3 (G protein-coupled receptor kinase 3)
- DEGS1 (delta 4-desaturase, sphingolipid 1)
- HADHA (hydroxyacyl-CoA dehydrogenase trifunctional multienzyme complex subunit alpha)
- EGFR (epidermal growth factor receptor)
- SYNRG (synergin gamma)
- ADI1 (acireductone dioxygenase 1)
- ABLIM1 (actin binding LIM protein 1)
- PRKCI (protein kinase C iota)
- KIFBP (kinesin family binding protein)
- EDNRB (endothelin receptor type B)
- APOC4 (apolipoprotein C4)
- RPN1 (ribophorin I)
- DENR (density regulated re-initiation and release factor)
- ATP8A2 (ATPase phospholipid transporting 8A2)
- DNAJB5 (DnaJ heat shock protein family (Hsp40) member B5)
- CTNNAL1 (catenin alpha like 1)
- BCAP29 (B cell receptor associated protein 29)
- MAPKAPK5 (MAPK activated protein kinase 5)
- DNAJC1 (DnaJ heat shock protein family (Hsp40) member C1)
- AICDA (activation induced cytidine deaminase)
- ZC2HC1C (zinc finger C2HC-type containing 1C)
- DKC1 (dyskerin pseudouridine synthase 1)
- OXCT1 (3-oxoacid CoA-transferase 1)
- PUM2 (pumilio RNA binding family member 2)
- AFM (afamin)
- DDR1 (discoidin domain receptor tyrosine kinase 1)
- ACOT13 (acyl-CoA thioesterase 13)
- HROB (homologous recombination factor with OB-fold)
- COL4A6 (collagen type IV alpha 6 chain)
- ELMO1 (engulfment and cell motility 1)
- APPBP2 (amyloid beta precursor protein binding protein 2)
- FAM53B (family with sequence similarity 53 member B)
- GHR (growth hormone receptor)
- KLK8 (kallikrein related peptidase 8)
- DDX27 (DEAD-box helicase 27)
- DAG1 (dystroglycan 1)
- ARHGAP15 (Rho GTPase activating protein 15)
- CACNB1 (calcium voltage-gated channel auxiliary subunit beta 1)
- PSME2 (proteasome activator subunit 2)
- CADM4 (cell adhesion molecule 4)
- ATP5MJ (ATP synthase membrane subunit j)
- ACAD8 (acyl-CoA dehydrogenase family member 8)
- GMIP (GEM interacting protein)
- COL11A1 (collagen type XI alpha 1 chain)
- CHL1 (cell adhesion molecule L1 like)
- KCNA6 (potassium voltage-gated channel subfamily A member 6)
- GTPBP4 (GTP binding protein 4)
- ARF6 (ARF GTPase 6)
